Gene list: Glutamatergic Neuron Gene Module 1 PMID19638972
Species: Mus musculus
Database: Enrichr library HDSigDB Mouse 2021
Study: PMID:19638972
Set type: gene signatures collected for Huntington's disease research
Resource: https://www.hdinhd.org/

Genes (325):
Me1, Bach1, Timp3, Egr4, Cacnb1, Otulinl, Ckap4, Prnp, Calhm5, Coro1a, Cx3cl1, Mas1, Cdadc1, Syt13, Gria2, Etv1, Psrc1, Tnrc6a, Atp1a1, Grtp1, Sesn2, Mrpl52, Rras2, Chd1l, Them4,
Klhl2, Brk1, Rpp25, Col6a2, Arc, Prkab1, Rhou, Map3k1, Kif17, Ier5, Hjurp, Fam131a, Rgs4, Fth1, Rap1b, Itpka, Eci1, Inpp5e, Slc17a6, Ltn1, Rasgrp1, Cirbp, P4ha1, Mras, Itsn2,
Znrf2, Camkk2, Chid1, Hsd17b10, Crtap, Ypel5, Tesc, Rab40b, Mapk8ip1, Il17ra, Eri1, Fam20c, Asrgl1, Mtpn, Cul2, Actr3, Zbtb18, Sntg1, Lmo4, Kif3a, Casp9, Clic4, Erbin, Grik1, Gpm6b,
Cxcl12, Ak5, Ptpro, Cpd, Chchd6, Ldb2, Sec22b, Tnfaip8l1, Polr1d, Twf2, Rasl10a, Ryr2, Rasal1, Tyro3, Msto1, Adora1, Ntsr2, Slf2, Ptprm, Sncaip, Srr, Nrgn, Npas2, Lmo2, Ptk2,
Abi1, Smarcc1, Wwc1, Rnh1, Cinp, Nras, Vash2, Neurod1, Lin7b, Wdfy1, Cntnap2, Creg1, Kalrn, Clcn5, Rap2b, Arhgef7, Epha7, Hsd17b12, Ilf3, Pak1, Tcim, Srf, Fam81a, Slc44a1, Nscme3l,
Sh3rf1, Cygb, Sertad1, Ache, Ppp3r1, Riox2, Rnf112, Prkcg, Nr3c1, Triap1, Tbpl1, Dynll1, Clpp, Sowaha, Cyp7b1, Hivep2, Nck2, Dusp19, Icam5, Med10, Pfkl, Adcy9, Plekhg5, Egfl7, Hopx,
Rnd2, Eps8, Wnt5b, Gpr37, Lrrc57, Crym, Nrcam, Erf, Nip7, Rmnd5b, Polr1e, Stx1a, Pam, Arpp19, Coq8a, St6galnac6, Osbpl9, Tnnt2, Slc8a1, St8sia4, Mal2, Arhgap12, Dner, Gmcl1, Ece2,
Rab15, Dbt, Arpp21, Yes1, Lats2, Hebp1, Amz2, Fkbp1a, Coprs, Gpr137b, Ptgs2, Arap2, Cbln1, Prpsap1, Sowahc, Kpna1, Ppp2r5c, Appl2, Ap1s1, Unc119, Tjp1, Ltbp3, Sh3bgrl3, Myh3, Mvb12b,
Klf10, B4galt6, Htra1, Ak4, Sbno1, Slc6a1, Mbp, Klhl13, Diaph2, Grm8, Ltk, Fezf2, Slc32a1, Tbr1, Rin1, As3mt, Cnn3, Zmat2, Nedd4l, Mfsd8, Lig1, Cdk18, Ciapin1, Pnoc, Dbndd1,
Rasl11b, Btbd10, Polr3k, Csdc2, Crip2, Pdgfb, Neurod2, Skap2, Abca1, Pcp4l1, Rab3ip, Pcbd1, Kcnip1, Rgs14, F2r, Sh3gl2, Ola1, Cckbr, R3hdm1, Tmed10, Gad2, Spsb4, Lsm8, Rap2a, Pip4k2a,
Anapc13, Phka1, Nrtn, Ankrd33b, Kcnmb4, Myadm, Fgfr1op2, Reln, Gfer, Kat2b, Neurod6, Abat, Syt5, Slc12a6, Tmem121b, Gad1, Ubr5, Kcnc1, Btg1, Fgfr2, Ppp3ca, Eipr1, Calhm2, Ttc28, Fhl2,
Arhgef2, Msi1, Arpc5, Ccnd1, Phka2, Klf15, Eid1, Nme5, Echdc2, Leprot, Pdxk, Mafk, Meg3, Cotl1, Gkap1, Rcc2, Add1, Ifit2, St3gal5, Ets2, Synpr, Dusp14, Ensa, Usp29, Akirin1,
Npc2, Btg2, Fgf11, Pgd, Nectin2, Frmd6, Prkx, Nptx1, Synrg, Ccdc90b, Foxp1, Mtss1, Ext1, Tpm1, Enc1, Septin11, Mapk1, Asph, Gda, Zzz3, Dgat2, Upf2, Arhgap24, Dkk3, Ykt6
